Methazolamide
Homo sapiens, Enrichr library Proteomics Drug Atlas 2023

Set type: proteins whose abundance changes after treatment with a compound
Resource: https://www.nature.com/articles/s41587-022-01539-0

Up-regulated or higher (146):
FUT1, ELOB, CEP70, KMT2B, KLC1, ULK1, TIMM17B, DUSP14, MCTP2, RAB11FIP4, DNAH12, PITX1, TFAP2E, KMT5B, FAM185A, DDX46, GRK5, ZNF525, PIP, HNRNPA1, DES, KIF27, ZNF335, NUDT7, THAP1,
OBSL1, NOLC1, RNASEH1, COPZ1, CASZ1, SAMD4A, PTTG1IP, ZNF282, ARHGEF10L, POF1B, MDM4, PTMA, TIMM23, WDR90, NEU3, SS18L1, FXN, LRRFIP1, CYB5A, RNF185, HAUS4, COMMD6, PLEK, TMEM184A, CACNA1E,
CXXC5, MAFK, RGN, SORBS1, UBE2B, TPGS2, ATG10, RAB40C, CCDC138, CLOCK, PIM1, ZNF184, TBC1D30, SLC16A6, SLC35C1, ARID3B, CELSR3, ZNF576, ZNF160, ADAMTS14, ABCC9, ENO1, NDUFB8, ADM, PRR3,
SYTL2, TSPAN9, ZBTB4, REPS2, SRRD, UBE2N, ASTE1, NUDT8, AZGP1, PARPBP, FLII, UBE2R2, FAM222B, KLF10, ZDHHC2, TPM2, ZNF567, CCDC85B, HOXA9, ROGDI, RNF223, NUTF2, COL13A1, ZXDC, TMEM102,
TM7SF3, SPEG, CCDC112, ARL16, B3GALNT2, AMOTL2, SEMA4G, PAH, LRP12, ARNT2, SEPTIN7, APPL2, GABPB2, CMC1, RMND5A, RCHY1, CAPRIN2, EPHA4, MEX3A, LINS1, EVA1C, SPATA7, FAM110C, NUDT16, ASB1,
KMT5A, CNTLN, ALKBH7, ALPK3, SUPT7L, PHLPP1, RNF7, CDC34, ITFG2, GPN3, UCK1, ZBTB6, BACE2, NOTCH3, NAGS, HIF1A, PRIMPOL, ABCB11, SORT1, NOVA1, TRPT1

Down-regulated or lower (142):
- LINGO1 (leucine rich repeat and Ig domain containing 1)
- MARCKSL1 (MARCKS like 1)
- MAPKBP1 (mitogen-activated protein kinase binding protein 1)
- TMEM219 (transmembrane protein 219)
- CHST7 (carbohydrate sulfotransferase 7)
- TTYH3 (tweety family member 3)
- TMEM263 (transmembrane protein 263)
- ARHGEF19 (Rho guanine nucleotide exchange factor 19)
- ITGA6 (integrin subunit alpha 6)
- DGKH (diacylglycerol kinase eta)
- FBXL4 (F-box and leucine rich repeat protein 4)
- FRMPD1 (FERM and PDZ domain containing 1)
- PLEKHA8 (pleckstrin homology domain containing A8)
- PPP2R3C (protein phosphatase 2 regulatory subunit B''gamma)
- NDUFA11 (NADH:ubiquinone oxidoreductase subunit A11)
- SGO1 (shugoshin 1)
- DCAKD (dephospho-CoA kinase domain containing)
- TBC1D8 (TBC1 domain family member 8)
- TET3 (tet methylcytosine dioxygenase 3)
- PGPEP1 (pyroglutamyl-peptidase I)
- MBP (myelin basic protein)
- LRP11 (LDL receptor related protein 11)
- CNEP1R1 (CTD nuclear envelope phosphatase 1 regulatory subunit 1)
- CDKN1A (cyclin dependent kinase inhibitor 1A)
- RHBDD1 (rhomboid domain containing 1)
- STK16 (serine/threonine kinase 16)
- PRR36 (proline rich 36)
- BCL6 (BCL6 transcription repressor)
- IRF5 (interferon regulatory factor 5)
- ESAM (endothelial cell adhesion molecule)
- CREB3L2 (cAMP responsive element binding protein 3 like 2)
- PLCL2 (phospholipase C like 2)
- HNRNPU (heterogeneous nuclear ribonucleoprotein U)
- SREBF1 (sterol regulatory element binding transcription factor 1)
- SULF2 (sulfatase 2)
- ADGRE2 (adhesion G protein-coupled receptor E2)
- EMB (embigin)
- SATB2 (SATB homeobox 2)
- MED30 (mediator complex subunit 30)
- POU2F1 (POU class 2 homeobox 1)
- PCLO (piccolo presynaptic cytomatrix protein)
- CLK1 (CDC like kinase 1)
- INO80D (INO80 complex subunit D)
- ZBED2 (zinc finger BED-type containing 2)
- FURIN (furin, paired basic amino acid cleaving enzyme)
- SMPD1 (sphingomyelin phosphodiesterase 1)
- CFD (complement factor D)
- BEND7 (BEN domain containing 7)
- NUCB2 (nucleobindin 2)
- JAK2 (Janus kinase 2)
- DHRSX (dehydrogenase/reductase X-linked)
- UBE2F (ubiquitin conjugating enzyme E2 F (putative))
- HIVEP1 (HIVEP zinc finger 1)
- TSPAN3 (tetraspanin 3)
- RHOQ (ras homolog family member Q)
- HRH1 (histamine receptor H1)
- HECA (HECA ribonucleoprotein granule regulator)
- ZFHX4 (zinc finger homeobox 4)
- NENF (neudesin neurotrophic factor)
- DTWD2 (DTW motif tRNA-uridine aminocarboxypropyltransferase 2)
- ZSCAN5A (zinc finger and SCAN domain containing 5A)
- SLC2A13 (solute carrier family 2 member 13)
- OSCP1 (organic solute carrier partner 1)
- FN1 (fibronectin 1)
- DOP1A (DOP1 leucine zipper like protein A)
- ERH (ERH mRNA splicing and mitosis factor)
- TFAP2C (transcription factor AP-2 gamma)
- PAFAH1B2 (platelet activating factor acetylhydrolase 1b catalytic subunit 2)
- BBS1 (Bardet-Biedl syndrome 1)
- LYSMD2 (LysM domain containing 2)
- TMEM179B (transmembrane protein 179B)
- MARCKS (myristoylated alanine rich protein kinase C substrate)
- STOML1 (stomatin like 1)
- DPYSL2 (dihydropyrimidinase like 2)
- PRDM4 (PR/SET domain 4)
- RGL2 (ral guanine nucleotide dissociation stimulator like 2)
- APOBEC3D (apolipoprotein B mRNA editing enzyme catalytic subunit 3D)
- GLRX5 (glutaredoxin 5)
- CCDC9 (coiled-coil domain containing 9)
- CES3 (carboxylesterase 3)
- UBE2L6 (ubiquitin conjugating enzyme E2 L6)
- ZNF608 (zinc finger protein 608)
- MYORG (myogenesis regulating glycosidase)
- HBA1 (hemoglobin subunit alpha 1)
- RPP21 (ribonuclease P subunit p21)
- F10 (coagulation factor X)
- MYO15B (myosin XVB)
- BMP4 (bone morphogenetic protein 4)
- MAP3K1 (mitogen-activated protein kinase kinase kinase 1)
- DEF8 (differentially expressed in FDCP 8 homolog)
- MYCBP (MYC binding protein)
- GTF2A1 (general transcription factor IIA subunit 1)
- ZNF91 (zinc finger protein 91)
- MTMR8 (myotubularin related protein 8)
- ZNF518A (zinc finger protein 518A)
- RUFY3 (RUN and FYVE domain containing 3)
- FAN1 (FANCD2 and FANCI associated nuclease 1)
- ACIN1 (apoptotic chromatin condensation inducer 1)
- CALD1 (caldesmon 1)
- APOL2 (apolipoprotein L2)
- HAL (histidine ammonia-lyase)
- COL7A1 (collagen type VII alpha 1 chain)
- WDR25 (WD repeat domain 25)
- TRIM62 (tripartite motif containing 62)
- MIF (macrophage migration inhibitory factor)
- VWA1 (von Willebrand factor A domain containing 1)
- CYP4F22 (cytochrome P450 family 4 subfamily F member 22)
- MYH8 (myosin heavy chain 8)
- MAST3 (microtubule associated serine/threonine kinase 3)
- INAVA (innate immunity activator)
- RALGAPA1 (Ral GTPase activating protein catalytic subunit alpha 1)
- VMP1 (vacuole membrane protein 1)
- PRICKLE3 (prickle planar cell polarity protein 3)
- TMEM237 (transmembrane protein 237)
- FAM241B (family with sequence similarity 241 member B)
- ANAPC16 (anaphase promoting complex subunit 16)
- PEA15 (proliferation and apoptosis adaptor protein 15)
- SPIDR (scaffold protein involved in DNA repair)
- ABCD4 (ATP binding cassette subfamily D member 4)
- GJC1 (gap junction protein gamma 1)
- NAIF1 (nuclear apoptosis inducing factor 1)
- ZNF226 (zinc finger protein 226)
- BTBD3 (BTB domain containing 3)
- CCDC158 (coiled-coil domain containing 158)
- MCFD2 (multiple coagulation factor deficiency 2, ER cargo receptor complex subunit)
- ADIRF (adipogenesis regulatory factor)
- CROCC2 (ciliary rootlet coiled-coil, rootletin family member 2)
- IER5 (immediate early response 5)
- ZNF12 (zinc finger protein 12)
- PTPN18 (protein tyrosine phosphatase non-receptor type 18)
- LMLN (leishmanolysin like peptidase)
- SMO (smoothened, frizzled class receptor)
- RETSAT (retinol saturase)
- GREB1 (growth regulating estrogen receptor binding 1)
- STRIP2 (striatin interacting protein 2)
- SELENOM (selenoprotein M)
- ZNF174 (zinc finger protein 174)
- F13A1 (coagulation factor XIII A chain)
- OPA3 (outer mitochondrial membrane lipid metabolism regulator OPA3)
- RASSF8 (Ras association domain family member 8)
- SLC35A3 (solute carrier family 35 member A3)
- SCNN1A (sodium channel epithelial 1 subunit alpha)
